# Aged Microglia-Enriched Genes In Mouse Cortex PMID23954174

Organism: Homo sapiens
Source: Enrichr library HDSigDB Human 2021
Set type: gene signatures collected for Huntington's disease research
Resource: https://www.hdinhd.org/

Genes (281):
KDR, IL1A, GAB3, CYP46A1, ZFHX3, KIAA1143, PDE2A, CD72, TNFRSF14, CSF1R, TPSB2, ARL5C, DNASE2, CD68, H4C16, RAPSN, DDRGK1, ZNF653, GRAMD1A, INTS3, ARHGDIB, HES7, COX6A2, TNFSF9, H4C9,
FBLIM1, SLC28A1, TNFAIP2, MARVELD1, RRM1, H4C12, HEXB, LTB4R2, CAPN11, NR5A1, TAF1D, GLRX3, TNFSF13B, PAPOLA, KRTAP10-9, ITGAX, SERINC3, SDSL, FLOT2, NSA2, NKD2, CD180, HBS1L, KRTAP10-8, EPN3,
SERTAD2, DGCR6, RUVBL2, TEX44, EEF1A1P5, CACNA1S, XYLB, FABP3, BUD23, LYZ, H4C1, BTG1, MT-CO1, NAALAD2, EPRS1, CKMT1B, TMEM91, MARCHF9, RPL32, BIN2, MARCHF3, OR4A8, OGFOD1, PLXNA4, FAM177A1,
NPR2, CA2, CSRNP3, FTSJ1, FHL3, KLK8, CCL18, H4C4, TUBA4A, GXYLT2, FAT2, SMYD1, H4C8, RILP, ANG, ZFP36, RMND1, TNFSF12, CTSS, ARHGAP26, NT5C, GAS5, COX4I2, KRTAP10-3, PVT1,
MKNK1, TULP2, POMC, ETFBKMT, TGFBR1, BIN1, H2AC4, H2AC8, BFAR, POU1F1, SMARCB1, CD22, VWA5A, INF2, EEF1A1, TMED5, PDE6G, AREL1, FBXO39, CAPG, MRPS14, TPSAB1, CCL3L3, MYH14, CERS4,
IL17D, SLC45A3, ACAD10, ODC1, TCEAL9, PKIB, DOCK3, ZNF791, RXRG, LRRC2, PEX14, MAFB, HCCS, TMC8, MPC2, TMSB4X, FHL5, UCP3, CCL3L1, SEC61A1, ECI2, SLC6A16, CRABP2, DHX57, SNRPC,
MAP9, SEC24B, HAVCR2, KHSRP, CD4, LY9, APLP1, ASS1, SDC3, CD244, PHTF1, TH, CACNA2D2, P3H1, PHF11, PTS, EHMT1, SNRPD1, MAPT, HES1, MYO18B, OR4A5, PIK3CD, H4C14, SYCP3,
HCAR2, CHST1, RPS20, FGD4, GPR37L1, PROCR, SMIM31, CREB5, HCAR3, KRT79, TNFSF12-TNFSF13, BRD4, KRTAP10-4, FCGR1BP, COQ10B, FCGR1A, KCTD12, KRTAP10-11, BRDT, CADM1, NRTN, AMOTL2, RBP3, SSTR5, VPS13B,
CD3E, SYNE4, HHAT, ZFAND6, CDHR2, THY1, AKR1B15, ST14, CEP162, KRTAP10-5, H4C13, ATP5PO, DVL3, KCNJ12, KCNJ18, CUTALP, KDM5A, KRTAP10-10, EP400, PCDH1, PADI2, NKTR, AKR1B10, CCL3, GNAZ,
CKMT1A, SCN8A, DLEC1, H4C2, KRTAP10-6, CD274, VEGFA, APC2, MT-ATP8, PPP1R3B, FAM219A, AKAP8, KRTAP10-2, PTCH2, KRTAP10-12, H4C11, TMEM54, ZCRB1, RDH12, ILDR2, PIK3C2A, GTF2H5, SNX13, MAGEH1, SIM2,
CXCL11, ZNF628, H4C15, CELF4, H4C3, TARS2, CRLF2, ICAM1, RNF216, ARSG, DCLRE1C, H4C6, P2RY12, PEBP1, FOXN3, PDCD1, ABRACL, MYDGF, SELENOP, CST7, H4C5, DGCR6L, CALY, KRTAP10-1, PCBP3,
EXOSC2, MLYCD, KCP, ZNF408, PBLD, MT-ND2

Study: PMID:23954174
